# CPC012 HT29 6H-BRD-K45842176-10.0

Organism: Homo sapiens
Source: Enrichr library LINCS L1000 Chem Pert
Set type: genes differentially expressed after treatment with a drug or compound
Resource: https://clue.io/

Up-regulated or higher (32):
XK, DRD2, PLS1, EIF5A, SLC27A3, COTL1, TRIM13, CDHR1, LARP1, EP400, DLGAP4, FSCN1, C2CD5, HBB, ARHGAP33, ERLIN1, CCL25, ASB4, C5, ATP11B, ASRGL1, ARHGAP32, CLPX, GRID2, CBFA2T2,
CENPN, CACYBP, CLEC7A, ZNF79, AKAP13, CCDC144A, CDH3

Down-regulated or lower (20):
ANO10, APOA1, ASGR1, AURKA, CACNA1I, CACNB2, CALM1, CNOT4, CRLF1, DTNA, HAVCR1, ITCH, ITIH4, LHFPL6, POLB, TDRD3, ZNF83, ZSCAN18, ZSCAN2, ZSCAN5A
